# CPC019 A375 6H-BRD-K91145395-10.0

Organism: Homo sapiens
Source: Enrichr library LINCS L1000 Chem Pert
Set type: genes differentially expressed after treatment with a drug or compound
Resource: https://clue.io/

Up-regulated or higher (162):
AAK1 ABCA6 ABHD2 ACO1 ACTL7B ADCYAP1 ADM AGO2 AKR1A1 AKR1B1 AKR1C3 AKT1 ALDH18A1 ANK1 ANXA11 APOOL AQP1 ARHGAP12 ARHGAP19 ARHGEF15 ARHGEF6 ART1 ASAH1 ATF1 ATF2
ATP11A ATP1A1 ATP2C1 ATP5F1D ATP5PF ATP6V0C ATXN10 ATXN2L AURKA AZIN1 B4GALT4 BAIAP2 BCKDK BCL10 BLTP1 BRS3 CACNA1A CALU CAMK1G CAMK2B CARMIL1 CAV1 CBX3 CCDC106 CCDC121
CCDC15 CCDC22 CCDC6 CCL5 CCND1 CCR9 CD244 CD47 CD63 CDK12 CDKN2D CEP72 CERS4 CFH CHMP1B CHMP6 CLDN7 CLEC4A CLN8 CNMD CNPY2 CORIN CTBP2 CXCR5 DAZAP2
DCAF11 DCTD DHRS7 DICER1 DKK3 DLEC1 EHMT1 EIF4E EIF4E2 ELAVL1 EMC7 EN2 EPB41L2 EPB41L3 EPS8 EZH2 FAM234B FMO2 FOXC2 FOXI1 FUBP1 FZD1 FZD3 GPATCH1 GTF2H2B
H2BC8 HERPUD1 HKDC1 HMX1 HNRNPAB HNRNPH3 HTR5A IFI44L IL15 IL27RA IL4R IPO9 ITGA2B ITGB3 ITM2B JPT2 KCNJ3 KIF22 KIF5B KIF5C LAMB4 LDLRAD4 LEPR LOXL3 LPAL2
MRPL24 MTCL1 NABP1 NIPSNAP1 NOS3 NOSIP NPAS1 NPBWR2 NR0B1 NR0B2 NR2F6 NTRK2 OR2B2 PKP3 PMP22 PMPCA PNLIPRP2 PPFIBP2 PPIA PTK2B PTPN21 RAP1GAP RARB REEP5 RUSF1
RUVBL1 SEC63 ST3GAL6 SYK SYNGR3 TAF4 TALDO1 TANC2 TMCO1 TNFRSF25 VAV3 XBP1

Down-regulated or lower (41):
- ABCD1 (ATP binding cassette subfamily D member 1)
- API5 (apoptosis inhibitor 5)
- ASAP3 (ArfGAP with SH3 domain, ankyrin repeat and PH domain 3)
- ASCL1 (achaete-scute family bHLH transcription factor 1)
- BIN3 (bridging integrator 3)
- CCHCR1 (coiled-coil alpha-helical rod protein 1)
- CD163 (CD163 molecule)
- CD86 (CD86 molecule)
- CD8A (CD8 subunit alpha)
- CDC14B (cell division cycle 14B)
- CDH2 (cadherin 2)
- COQ8A (coenzyme Q8A)
- CRELD1 (CRELD disulfide isomerase 1)
- CYP2E1 (cytochrome P450 family 2 subfamily E member 1)
- DPYD (dihydropyrimidine dehydrogenase)
- EBP (EBP cholestenol delta-isomerase)
- GATA3 (GATA binding protein 3)
- H2BC8 (H2B clustered histone 8)
- IFNA14 (interferon alpha 14)
- IFRD1 (interferon related developmental regulator 1)
- IFT81 (intraflagellar transport 81)
- KIAA0509
- LIG3 (DNA ligase 3)
- LMF2 (lipase maturation factor 2)
- NPM1 (nucleophosmin 1)
- NPRL2 (NPR2 like, GATOR1 complex subunit)
- PTPRJ (protein tyrosine phosphatase receptor type J)
- TLE6 (TLE family member 6, subcortical maternal complex member)
- ZNF783 (zinc finger protein 783)
- ZNF787 (zinc finger protein 787)
- ZNF79 (zinc finger protein 79)
- ZNF821 (zinc finger protein 821)
- ZNF83 (zinc finger protein 83)
- ZNF839 (zinc finger protein 839)
- ZNF862 (zinc finger protein 862)
- ZNHIT2 (zinc finger HIT-type containing 2)
- ZNHIT3 (zinc finger HIT-type containing 3)
- ZNHIT6 (zinc finger HIT-type containing 6)
- ZPBP (zona pellucida binding protein)
- ZSCAN12 (zinc finger and SCAN domain containing 12)
- ZYX (zyxin)
